GPER knockdown 96h HEPG2
Homo sapiens, Enrichr library L1000 Kinase and GPCR Perturbations

Set type: genes differentially expressed after knockdown, knockout, mutation or overexpression of the named gene
Resource: https://clue.io/

Up-regulated or higher (300):
HYAL4, PCDHGA8, GRIN2C, XIAP, PCDHGA1, COLEC10, BICRA, TRMT44, NKX2-5, GDF15, CYLD, SLC24A1, NPAS2, TRO, DCUN1D2, EPB41L4A-DT, TNFRSF4, ZNF432, ZNF8, TMEM53, ALPI, TOP6BL, DTNB, ADGRB1, PRDM10,
IRGC, ZFHX2, CACNA1B, ZDHHC17, KCNJ9, GCGR, SLITRK5, OR10C1, POU6F1, MTHFR, C1orf35, BCL2L10, SP100, RDH8, PRKCG, WNT2B, MMP17, ARL2BP, IGHG1, STAM2, SHANK1, TNR, MIF, FSCN2, ZNF197,
TMEM143, H2AC4, EPHA5, TSSK2, RFX1, ADM2, TUBB7P, TRMT61A, TRADD, AURKC, ICAM5, RPL6, RBFA, MADCAM1, HLA-DRB6, ZNF79, RGR, RPA4, ITSN1, STAT5B, HTR1A, CSF2, TAF1, RPL7A, ZFYVE16,
FICD, FN3K, DRICH1, RXFP3, MED25, GBX1, PKNOX1, BTNL3, CYP2C9, NPFF, ANKS1B, DYRK1A, TIAL1, NECTIN1, CADM3, CCDC40, RPS10, LOC100129648, ATR, NUDT7, ZNRF4, CEACAM3, LOC730227, DNAJC28, SOX1,
INKA2, TERT, SUGP1, INSL6, GLP1R, SCN8A, ZSCAN5A, RYR2, NOS1, ATF6B, CELA2B, AKIP1, TBX6, SLC5A4, PRLH, NTN3, GRIN2B, PLCH2, LOC100287483, GRM7, GRIN1, PPP1R2C, OBSCN, TREML2, HRH2,
TSSK1B, AGRP, KCNJ13, RPL21, PAOX, MATN4, XRCC1, PCDHA10, HGFAC, PKD1, PKD2L1, TRPC2, ADAMTS13, HSPA1L, ESRRB, AKAP4, DUX1, GNAT1, PVT1, TPSD1, DNAH17, TAF4, GUCY2D, UCP3, HEMK1,
LLGL1, FARP2, USP33, DHX58, IBA57, TULP1, B3GNT4, SPG21, FLJ20712, KCNJ14, KCND1, EEF1G, H1-1, ZFR2, KCNAB3, RPS6, CEP131, IQSEC2, LINC01565, RBPJL, SLC6A16, KCNQ4, PEX16, PIN1P1, SUPT7L,
NOP14-AS1, COX6A1, ARR3, GPR32, CYP3A4, IQCK, ZNF224, NGLY1, SLC33A1, SCAND2P, KCNQ2, REG1CP, STX2, CLCN1, VPS53, KRT84, RHBDD3, TMEM151B, ATP2B3, ZNF391, NOL12, FCGR1A, RNF185, ZNF177, PLA2G2F,
ZNF839, DOP1A, LILRB3, UCN, WDR25, HRH3, NPHP4, SCNN1G, TEX13A, EPB41L4A, ADARB2, ZNF266, GSG1, S1PR2, TNKS, PPFIA2, SOCS7, NR2C1, TSNAXIP1, CACNA1G, EMSY, AIRE, ZCWPW1, BMP3, ADAM3A,
MIP, LOC646934, WSB1, SHCBP1L, UTF1, APC, CDH22, NTN1, TUB, CNGB1, CHRNA6, CYP2A7P1, SLC6A11, MYH14, SPTB, WNT8B, PHYHIP, CRYBB2P1, TNNI3K, ASIC2, EFCAB6, B3GALT1, KCNH1, GFER, GRK4,
SLC37A1, CCDC134, RPS14, RSPH6A, ARMCX4, RAB30, FNDC11, MYH15, FGF6, ATG3, TBXA2R, ESPN, MTRF1, LIN37, NF1, RNF126P1, BAIAP3, FRS3, DUX4L8, FGF18, MRNIP, DGCR5, ZNF84, ABCG4, GLI2,
RECQL5, LUC7L, MTF2, NEUROG2, ATP8B2, SHH, MAPK11, CRACDL, TRIP11, FOXL1, WNT3, TNP1, CATSPERG, ZC3H7B, RPL37, FAM215A, MON2, SHANK2, PPP1R13B, MAP3K20, POU6F2, IL22, SLC16A8, HNF1B, CNTLN

Down-regulated or lower (300):
GALR1, KIAA1661, GLRA1, OR7A17, ZIC4, IPPK, KCNH6, EIF4E, MDFI, OR10H2, MTNR1A, MRPS27, NUP54, GPATCH3, OR1G1, PRO2964, ALDH7A1, BMP8B, EXD2, GUCY2F, PLEKHM2, EDC4, KTN1, FAM186A, KRT37,
NUP188, TMEM39B, GNL3LP1, TAAR3P, ID2B, USP5, UMPS, DCAF11, GNL3L, FLJ21369, ADAM30, PGGT1B, KNL1, BUD31, KSR1, WRNIP1, RAPGEF1, USP22, OR7A5, RPS6KA6, TMEM8B, PTPN21, KIR3DX1, AP5S1, TBL1Y,
SLC25A20, IGHV5-78, PSMD7, KIR2DL3, LHCGR, KIR2DL1, CCZ1, MGC2889, OR7A10, GAS8-AS1, LDAH, CDYL, ABCD2, SPACA1, IL21, KIAA0040, ATXN7L1, SP3P, POLR1F, NIN, AOAH, RAE1, IFNA14, POLDIP3, EN1,
NCR1, JPH2, GNGT1, SMARCD1, WWP2, DELE1, METAP1, MORC1, SPRYD7, VHL, SLC25A30, HERC2P3, GPR3, SLC25A40, STIM1, CCDC82, WDCP, LOC92249, PKP4, OR1E1, LCOR, CKAP5, ZNF287, USP29, SCARB1,
CENPB, KRT12, KRTAP1-3, CLEC4E, TMEM186, ASCL3, PTPRJ, FMO6P, HSD17B10, NRF1, GABRR1, HOXC13, ZXDB, KCNJ10, LYPLA2P1, LGALS13, PURG, OR3A1, CHD2, FAM66D, LIG3, RFPL1, ELOA2, TBC1D30, LRRC37BP1,
SCN11A, LOC729164, ADGRV1, BAIAP2L2, ULK4, NDRG2, HNRNPA3P1, ATXN3L, PPBPP2, SF3B3, KIF25-AS1, GABRR2, CBLL1, TIMP1, MTMR7, AAGAB, CYLC1, ZAP70, IL4, BMP10, ICA1, LINC02249, RBMY2FP, LMTK2, RRH,
KIR2DS1, TRIM10, IL1RAPL2, TMEM222, HNF4G, QSER1, UBAP2L, ACTB, PDE3A, TIGD6, SARDH, KCNE2, CATR1, LOC100127886, CTPS1, COX10, NPPC, TRGV5, SKIC8, OR12D3, KIAA1654, FAM204A, CRKL, PNPLA2, GCNT2,
CEP250, COA1, GAR1, SEM1, NUP205, GRIP1, GPX5, MLNR, MBTPS2, PCSK6, RAVER2, NDUFAF5, GRIK2, RPE65, ADCY10, FSTL4, UTY, EXTL1, ZNF355P, PTGDR, TTLL4, RPS16, GCNT4, SMIM2, OPN1SW,
BUB1, MLLT10, CTAGE1, UBE4B, GCM1, ZNF835, KIR3DL1, POU4F2, COL19A1, MKRN7P, MCRS1, RPA1, HCRT, CALCR, SLCO1A2, SRCAP, TRAF2, LSAMP, HRH4, HTR6, LINC00574, SMAD9, MFN2, TTTY14, OPRM1,
TOR1A, DNAH2, GRIK3, USP10, SQSTM1, LOC100093698, LDLRAD4, KIAA0509, SRF, ELAC2, SPAM1, GPER1, HMGXB3, CRYGB, KAZN, NIPAL2, SLC2A4, POU3F4, PAPOLB, SZRD1, NEMF, SNTB2, IFNA21, FBXO22, INVS,
NFKB1, SLC9A8, ZNF33B, THAP9, MYO3A, EXOC6B, AGFG1, CDC25C, GRM8, ZFY, B3GALT5, PAQR5, C5AR2, SLC39A9, A4GNT, NTNG1, FSHR, CLIC4, TMEM11, JAK3, ARFGEF2, DNM2, RMND5A, HCFC1, CLN3,
LIMD1, FOXC2, EMC1, NCBP1, GCC1, LIM2, UBE2D4, MTNAP1, NRG1, OR2F2, PREX2, DENND6B, PSG11, SF3A1, API5, MAML3, DDX28, LRRN2, PART1, SMG7-AS1, FRAS1, OR6A2, CHAT, EPB41L5, SPO11
